# BE-51-FL19_0.1uM

Organism: Homo sapiens
Source: Harmonizome dataset NIBR DRUG-seq U2OS MoA Box Gene Expression Profiles
Set type: drug perturbation
Association: gene-drug perturbation associations by differential expression of gene following drug perturbation
Measurement: gene expression by RNA-seq

Dose=0.1uM (Novartis)

Increased expression (4):
- ATP5MF (ATP synthase membrane subunit f)
- TMEM258 (transmembrane protein 258)
- TZMP1 (transition zone microprotein 1)
- THAP9 (THAP domain containing 9)

Decreased expression (39):
- ZDHHC2 (zDHHC palmitoyltransferase 2)
- MIURF (mitochondrial elongation factor 1 upstream open reading frame)
- ADCK5 (aarF domain containing kinase 5)
- TBC1D5 (TBC1 domain family member 5)
- MEIS3 (Meis homeobox 3)
- HEXD (hexosaminidase D)
- RAB13 (RAB13, member RAS oncogene family)
- PPFIBP1 (PPFIB scaffold protein 1)
- SAMD4A (sterile alpha motif domain containing 4A)
- FOLR2 (folate receptor beta)
- PER1 (period circadian regulator 1)
- MAP4K2 (mitogen-activated protein kinase kinase kinase kinase 2)
- HMGCR (3-hydroxy-3-methylglutaryl-CoA reductase)
- HS6ST1 (heparan sulfate 6-O-sulfotransferase 1)
- MAFK (MAF bZIP transcription factor K)
- BBC3 (BCL2 binding component 3)
- DDX23 (DEAD-box helicase 23)
- TM9SF3 (transmembrane 9 superfamily member 3)
- SH3BP1 (SH3 domain binding protein 1)
- AVPI1 (arginine vasopressin induced 1)
- EXT2 (exostosin glycosyltransferase 2)
- RRBP1 (ribosome binding protein 1)
- YJU2 (YJU2 splicing factor homolog)
- PIK3R3 (phosphoinositide-3-kinase regulatory subunit 3)
- TTC39C (tetratricopeptide repeat domain 39C)
- PIP4K2B (phosphatidylinositol-5-phosphate 4-kinase type 2 beta)
- RIC8A (RIC8 guanine nucleotide exchange factor A)
- TRIP12 (thyroid hormone receptor interactor 12)
- BCL2L11 (BCL2 like 11)
- EPM2AIP1 (EPM2A interacting protein 1)
- PPP1R16A (protein phosphatase 1 regulatory subunit 16A)
- ANKIB1 (ankyrin repeat and IBR domain containing 1)
- TMEM69 (transmembrane protein 69)
- ATN1 (atrophin 1)
- CCDC74B (coiled-coil domain containing 74B)
- UBE3C (ubiquitin protein ligase E3C)
- ARRB1 (arrestin beta 1)
- MTMR4 (myotubularin related protein 4)
- BRD1 (bromodomain containing 1)
